Gene list: CPC006 SKMEL1 6H-vorinostat-11.1
Species: Homo sapiens
Database: Enrichr library LINCS L1000 Chem Pert
Set type: genes differentially expressed after treatment with a drug or compound
Resource: https://clue.io/

Up-regulated or higher (88):
- ATXN2L (ataxin 2 like)
- TALDO1 (transaldolase 1)
- KRAS (KRas proto-oncogene, GTPase)
- CCDC144A (coiled-coil domain containing 144A)
- ADAMTS7 (ADAM metallopeptidase with thrombospondin type 1 motif 7)
- IFT22 (intraflagellar transport 22)
- PHGDH (phosphoglycerate dehydrogenase)
- ABI2 (abl interactor 2)
- CEP72 (centrosomal protein 72)
- PLPP1 (phospholipid phosphatase 1)
- AGRN (agrin)
- CEACAM1 (CEA cell adhesion molecule 1)
- CEP85 (centrosomal protein 85)
- CALU (calumenin)
- DICER1 (dicer 1, ribonuclease III)
- GLI2 (GLI family zinc finger 2)
- APC (APC regulator of Wnt signaling pathway)
- LAMP5 (lysosome associated membrane protein 5)
- CITED2 (Cbp/p300 interacting transactivator with ED-rich tail 2)
- CENPN (centromere protein N)
- ACKR4 (atypical chemokine receptor 4)
- SMC3 (structural maintenance of chromosomes 3)
- MEAK7 (MTOR associated protein MEAK7)
- NRG1 (neuregulin 1)
- RENBP (renin binding protein)
- TJAP1 (tight junction associated protein 1)
- COPZ2 (coat protein complex I subunit zeta 2)
- CYP2A6 (cytochrome P450 family 2 subfamily A member 6)
- ARHGAP29 (Rho GTPase activating protein 29)
- REX1BD (required for excision 1-B domain containing)
- HSD17B10 (hydroxysteroid 17-beta dehydrogenase 10)
- CYP2A7 (cytochrome P450 family 2 subfamily A member 7)
- ETS2 (ETS proto-oncogene 2, transcription factor)
- IER3IP1 (immediate early response 3 interacting protein 1)
- XBP1 (X-box binding protein 1)
- ABCC6 (ATP binding cassette subfamily C member 6)
- AKAP13 (A-kinase anchoring protein 13)
- ATP6V1G1 (ATPase H+ transporting V1 subunit G1)
- ADAMTS2 (ADAM metallopeptidase with thrombospondin type 1 motif 2)
- CSGALNACT2 (chondroitin sulfate N-acetylgalactosaminyltransferase 2)
- TFPI (tissue factor pathway inhibitor)
- ARPC4 (actin related protein 2/3 complex subunit 4)
- NPR1 (natriuretic peptide receptor 1)
- ZNF821 (zinc finger protein 821)
- TANC2 (tetratricopeptide repeat, ankyrin repeat and coiled-coil containing 2)
- CBR3 (carbonyl reductase 3)
- HUNK (hormonally up-regulated Neu-associated kinase)
- UBR7 (ubiquitin protein ligase E3 component n-recognin 7)
- ADAMTS8 (ADAM metallopeptidase with thrombospondin type 1 motif 8)
- GYG2 (glycogenin 2)
- CD80 (CD80 molecule)
- ZWINT (ZW10 interacting kinetochore protein)
- CRLF3 (cytokine receptor like factor 3)
- TRAK2 (trafficking kinesin protein 2)
- KRT12 (keratin 12)
- CCND2 (cyclin D2)
- EHD4 (EH domain containing 4)
- PGAM1 (phosphoglycerate mutase 1)
- COQ8A (coenzyme Q8A)
- ABCC8 (ATP binding cassette subfamily C member 8)
- APAF1 (apoptotic peptidase activating factor 1)
- DPM3 (dolichyl-phosphate mannosyltransferase subunit 3, regulatory)
- CAPNS1 (calpain small subunit 1)
- PIGF (phosphatidylinositol glycan anchor biosynthesis class F)
- TATDN2 (TatD DNase domain containing 2)
- STUM (stum, mechanosensory transduction mediator homolog)
- CBFA2T2 (CBFA2/RUNX1 partner transcriptional co-repressor 2)
- AVEN (apoptosis and caspase activation inhibitor)
- CAP2 (cyclase associated actin cytoskeleton regulatory protein 2)
- COPS8 (COP9 signalosome subunit 8)
- APOOL (apolipoprotein O like)
- HUS1 (HUS1 checkpoint clamp component)
- IL22RA1 (interleukin 22 receptor subunit alpha 1)
- ZXDB (zinc finger X-linked duplicated B)
- POU3F2 (POU class 3 homeobox 2)
- PRNP (prion protein (Kanno blood group))
- FPGS (folylpolyglutamate synthase)
- CST8 (cystatin 8)
- ITGA4 (integrin subunit alpha 4)
- CPA2 (carboxypeptidase A2)
- FAM234B (family with sequence similarity 234 member B)
- C3orf18 (chromosome 3 open reading frame 18)
- ADCY1 (adenylate cyclase 1)
- PPP6R1 (protein phosphatase 6 regulatory subunit 1)
- ARL4C (ARF like GTPase 4C)
- IFT81 (intraflagellar transport 81)
- WASHC3 (WASH complex subunit 3)
- JMJD7 (jumonji domain containing 7)

Down-regulated or lower (86):
- AASDHPPT (aminoadipate-semialdehyde dehydrogenase-phosphopantetheinyl transferase)
- ABCC5 (ATP binding cassette subfamily C member 5)
- ABHD2 (abhydrolase domain containing 2, acylglycerol lipase)
- ADAP1 (ArfGAP with dual PH domains 1)
- AHNAK (AHNAK nucleoprotein)
- AKT3 (AKT serine/threonine kinase 3)
- ALX3 (ALX homeobox 3)
- ANKRD10 (ankyrin repeat domain 10)
- AP3S2 (adaptor related protein complex 3 subunit sigma 2)
- APOB (apolipoprotein B)
- AQP7 (aquaporin 7)
- ARHGAP25 (Rho GTPase activating protein 25)
- ARID5B (AT-rich interaction domain 5B)
- ARL3 (ARF like GTPase 3)
- ASGR1 (asialoglycoprotein receptor 1)
- B3GALT1 (beta-1,3-galactosyltransferase 1)
- B4GALT7 (beta-1,4-galactosyltransferase 7)
- BBS4 (Bardet-Biedl syndrome 4)
- BBX (BBX high mobility group box domain containing)
- BLOC1S1 (biogenesis of lysosomal organelles complex 1 subunit 1)
- C6orf62 (chromosome 6 open reading frame 62)
- CAPZA2 (capping actin protein of muscle Z-line subunit alpha 2)
- CAPZB (capping actin protein of muscle Z-line subunit beta)
- CARTPT (CART prepropeptide)
- CASP3 (caspase 3)
- CCHCR1 (coiled-coil alpha-helical rod protein 1)
- CCZ1 (CCZ1 vacuolar protein trafficking and biogenesis associated)
- CD209 (CD209 molecule)
- CDC14B (cell division cycle 14B)
- CDC42EP4 (CDC42 effector protein 4)
- CDKN1C (cyclin dependent kinase inhibitor 1C)
- CHP2 (calcineurin like EF-hand protein 2)
- COL4A3 (collagen type IV alpha 3 chain)
- COMMD8 (COMM domain containing 8)
- CREB3L1 (cAMP responsive element binding protein 3 like 1)
- CTF1 (cardiotrophin 1)
- DCAF6 (DDB1 and CUL4 associated factor 6)
- DDR1 (discoidin domain receptor tyrosine kinase 1)
- DMAC2L (distal membrane arm assembly component 2 like)
- DNAI2 (dynein axonemal intermediate chain 2)
- DNAJC4 (DnaJ heat shock protein family (Hsp40) member C4)
- DOCK6 (dedicator of cytokinesis 6)
- DSG2 (desmoglein 2)
- DUSP3 (dual specificity phosphatase 3)
- ECHDC1 (ethylmalonyl-CoA decarboxylase 1)
- EHD1 (EH domain containing 1)
- ELAC2 (elaC ribonuclease Z 2)
- FN1 (fibronectin 1)
- GNPDA1 (glucosamine-6-phosphate deaminase 1)
- GPAA1 (glycosylphosphatidylinositol anchor attachment 1)
- GZMB (granzyme B)
- H2AC11 (H2A clustered histone 11)
- HDC (histidine decarboxylase)
- HLA-DMA (major histocompatibility complex, class II, DM alpha)
- HOXA11 (homeobox A11)
- HPCAL4 (hippocalcin like 4)
- HSPG2 (heparan sulfate proteoglycan 2)
- JMJD6 (jumonji domain containing 6, arginine demethylase and lysine hydroxylase)
- LHX2 (LIM homeobox 2)
- LINC01565 (long independently transcribed non-coding RNA 1565)
- LYRM1 (LYR motif containing 1)
- MAP2K3 (mitogen-activated protein kinase kinase 3)
- MISP (mitotic spindle positioning)
- MYL9 (myosin light chain 9)
- NALF2 (NALCN channel auxiliary factor 2)
- NUSAP1 (nucleolar and spindle associated protein 1)
- NXT1 (nuclear transport factor 2 like export factor 1)
- PCM1 (pericentriolar material 1)
- PKLR (pyruvate kinase L/R)
- PLEKHH3 (pleckstrin homology, MyTH4 and FERM domain containing H3)
- PODNL1 (podocan like 1)
- PRX (periaxin)
- PSMD2 (proteasome 26S subunit ubiquitin receptor, non-ATPase 2)
- REEP4 (receptor accessory protein 4)
- REG1CP (regenerating family member 1 gamma, pseudogene)
- RFX5 (regulatory factor X5)
- SGF29 (SAGA complex associated factor 29)
- SH3BP5 (SH3 domain binding protein 5)
- SHB (SH2 domain containing adaptor protein B)
- SLC25A16 (solute carrier family 25 member 16)
- SMYD3 (SET and MYND domain containing 3)
- TOP2A (DNA topoisomerase II alpha)
- TRIO (trio Rho guanine nucleotide exchange factor)
- TUBB6 (tubulin beta 6 class V)
- USP14 (ubiquitin specific peptidase 14)
- ZNF287 (zinc finger protein 287)
